LJP007 PC3 24H-dasatinib-0.12
Homo sapiens, Enrichr library LINCS L1000 Chem Pert

Set type: genes differentially expressed after treatment with a drug or compound
Resource: https://clue.io/

Up-regulated or higher (38):
F13A1, MUC16, DEPTOR, MTUS1, HPGD, DYNLT3, SYBU, NNMT, HSP90B1, FEZ2, SPRY1, LGALS3BP, CD55, ZNF331, TNFRSF21, CHGB, CHI3L1, CPB1, S100P, HEY1, RPS4Y1, P4HTM, SELENOP, TSPAN13, ERBB4,
LUM, DNAJC12, MAPT, CFB, CP, PNKP, SLC6A8, TESC, RBM47, TFAP2A, IFITM1, S100B, ETV1

Down-regulated or lower (29):
- AXL (AXL receptor tyrosine kinase)
- CAVIN1 (caveolae associated protein 1)
- CXCL12 (C-X-C motif chemokine ligand 12)
- DRAP1 (DR1 associated protein 1)
- DUSP22 (dual specificity phosphatase 22)
- E2F2 (E2F transcription factor 2)
- EIF5A (eukaryotic translation initiation factor 5A)
- ETS1 (ETS proto-oncogene 1, transcription factor)
- FABP5 (fatty acid binding protein 5)
- FHL1 (four and a half LIM domains 1)
- FKBP1A (FKBP prolyl isomerase 1A)
- FOSL1 (FOS like 1, AP-1 transcription factor subunit)
- IGFBP3 (insulin like growth factor binding protein 3)
- IGFBP4 (insulin like growth factor binding protein 4)
- KRT15 (keratin 15)
- NAP1L1 (nucleosome assembly protein 1 like 1)
- NPTX2 (neuronal pentraxin 2)
- PBX3 (PBX homeobox 3)
- PSPH (phosphoserine phosphatase)
- RHOB (ras homolog family member B)
- SDC2 (syndecan 2)
- SLC16A3 (solute carrier family 16 member 3)
- STMN1 (stathmin 1)
- THAP11 (THAP domain containing 11)
- TLR4 (toll like receptor 4)
- TSPYL5 (TSPY like 5)
- TUBB6 (tubulin beta 6 class V)
- VOPP1 (VOPP1 WW domain binding protein)
- YWHAE (tyrosine 3-monooxygenase/tryptophan 5-monooxygenase activation protein epsilon)
